Organism: Homo sapiens
Source: Enrichr library LINCS L1000 Chem Pert Consensus Sigs
Set type: genes differentially expressed after treatment with a drug or compound
Resource: https://maayanlab.cloud/sigcom-lincs/#/Download

Up-regulated or higher (244):
A2M, ABCC1, ACAA2, ACOT13, ADM, AFP, AGR2, AHSG, AK4, AKR1B10, AKR1C1, AKR1C2, AKR1C3, ALDH3A1, ALDOA, ANXA1, APOA2, APOD, APOH, ATP6V0E1, BAALC, BCAT1, BEX1, BNIP3, CAMP,
CANX, CBR3, CCDC86, CCL20, CCNG1, CD48, CD52, CD55, CD59, CD99, CEACAM7, CEMIP, CLEC2B, COL15A1, COX7B, COXFA4, CPVL, CRK, CST1, CST3, CST7, CTSB, CXCL5, CXCL8, DDIT4,
DHDDS, DHRS2, DKK1, DLK1, DMD, DNAJB1, DNAJC1, DUSP5, EDN3, EIF2S2, ENPP1, EPCAM, EPHX1, EPS8, ERGIC3, ESR1, ETV5, FABP7, FBXW7, FGF13, FGFR1, FGG, FOLR1, FTH1, FXR1,
GAD1, GALNT12, GCLM, GDF15, GGH, GJA1, GNAS, GPC3, GPR171, GPRC5A, GPX2, GSTO1, GZMB, HDDC2, HERPUD1, HILPDA, HMOX1, HOPX, HSPA8, IFI27, IFI6, IFITM1, IGFBP5, IKZF1, IL13RA2,
IL17RB, IL2RA, ITGB3BP, ITIH2, ITK, ITM2A, JAK1, KDM3A, KLRB1, KRT15, KRT23, LCN2, LGALS3, LGR5, LIMS1, LRP4, LY75, LYZ, MAFG, MAN1A1, MAP1A, MAP4K4, MAST4, MEOX1, MERTK,
MGLL, MGP, MGST3, MMP3, MMP9, MNAT1, MSMB, MTHFD2, MUC13, MYBPC1, NCALD, NCOA2, NFATC3, NME4, NMRK1, NPC2, NPM1, NQO1, NR0B1, NRCAM, NRN1, ORM1, PCNA, PDGFC, PDGFRL,
PDZD2, PFDN4, PFKFB3, PHLDA1, PIP5K1B, PLCB1, PLOD2, PLS3, PPM1H, PRDX4, PROM1, PSMA2, PSMB4, QPRT, RAD23B, RARRES1, RBM3, RBMS1, RBP4, REEP5, RHOB, RNASET2, RPL36, RPN2, RPS17,
RPS27L, RSL24D1, S100A11, S100A12, S100A8, S100A9, S100P, SAT1, SCD, SCUBE2, SDC2, SEC62, SEL1L3, SELENOP, SERINC3, SERINC5, SERPINA1, SERPINA3, SERPINA5, SERPINA6, SLC1A1, SLC27A2, SLC2A1, SLC39A14, SLC6A14,
SLC7A11, SMYD2, SNX10, SPARCL1, SPINK2, SPRED2, SPRY1, SPTBN1, SQSTM1, SRPX2, STC1, STC2, STK17A, STK24, STK39, SUV39H1, TALDO1, TBL1XR1, TCEAL9, TENT5A, TF, TFF1, TFF3, TFPI, TGFBR3,
TMT1A, TNFSF4, TOX, TPBG, TSPAN13, TSPAN7, TUBB2B, TXN, UCHL1, UQCRQ, VDAC1, VLDLR, WIF1, WNT5B, WWOX, XBP1, YWHAB, YWHAE, ZIC1

Down-regulated or lower (245):
ADA ADGRG6 ADIRF AGO3 AHNAK2 ALOX5 ANAPC13 AOPEP AP2M1 APEX1 APH1A ATP7A BAD BANF1 BCHE BIK BTK CA2 CAPG CAVIN3 CBX1 CCL2 CCNB1 CCNI CD14
CD40 CD81 CD93 CDC20 CDC42EP3 CDC45 CDH6 CDK6 CELSR1 CEP55 CHFR CHGB CHKB CHP1 CIB1 CISD1 CKAP4 CKB COA7 COG2 COQ2 CREB1 CRISPLD2 DBF4 DBP
DDX47 DGCR2 DNAAF5 DPYD DUSP8 DYNC1LI2 ECHDC3 EFNB2 EHMT2 EIF5 ENC1 EPHB4 EREG EWSR1 EXT1 F2RL1 FBXO21 FCGR2C FHOD3 FLRT3 FOCAD FOXF1 G0S2 GAL GALNT14
GAS2L1 GLRX5 GNAO1 GPR183 GPRASP1 GRAMD4 GSDME GTSE1 GUCY1A1 GUCY1B1 GULP1 HACD3 HLX HMG20B HMGB2 HMGB3 HMGCS2 HNRNPA0 HNRNPC HNRNPD HNRNPH3 HNRNPM HOMER3 HOXB2 HSPA2
ID1 ID3 ID4 INPP5A IRF8 ISL1 ISOC2 KCNN2 KCTD12 KIF20A KLF10 KLF9 KRT18 KRT7 LAMC2 LAP3 LY6D MAEA MAGED1 MAOA MAP3K2 MEIS2 METTL17 MME MTCH1
MTMR11 MYH10 NDN NDUFS6 NEK2 NOD2 NPAT NPY NR1D2 NR4A2 NREP NRP1 NSG1 NT5DC2 NUP107 P2RX1 PACSIN2 PAEP PAFAH1B1 PARP2 PBX3 PDZK1IP1 PENK PER1 PER3
PFKM PIK3CD PLAC8 PLEK2 PLN PMP22 POLR3B PPP2R5E PRKCA PRKCZ PRMT5 PRPH PRUNE2 PTBP2 PTCD2 PUF60 PWP1 RAB5C RARRES2 RBFOX2 RBM23 REC8 ROGDI ROR1 RPF1
RRAS RRP12 RUFY3 S100A2 SCG2 SCO2 SCYL3 SDHD SEPHS1 SH3TC1 SIDT2 SIRT3 SLC27A3 SLC3A1 SLC7A7 SMC6 SMTN SNCA SOX11 SPINT2 SPOCK2 SPON1 SPON2 SRD5A1 SST
ST6GALNAC5 STX1A SULF1 SUPV3L1 SVIL TARDBP TAX1BP3 TBL1X TCF21 TFEB TGFB3 TGM2 TLR4 TMEM131L TMEM176B TNIK TOP2A TPST1 TRHDE TRMT5 TSPAN12 TSPO TTLL12 TYMP UBE2C
UBE2S USP3 VAMP8 VIPR1 WASF1 WASHC4 WDFY3 XRCC6 YBX3 YME1L1 ZBED2 ZFPM2 ZNF264 ZNF318 ZNF331 ZNF544 ZNF586 ZNF606 ZSCAN18 ZWINT

Gene set: AG-494
